Screen: Cell-essential genes in CAL-27
Species: Homo sapiens
Database: BioGRID ORCS
Description: To identify gene hits at an FDR < 0.05, ORCS estimated FDRs for the CERES Avana dataset using customized gold-standard positive and negative sets of genes. The custom positive set included genes essential in at least 90% of cell lines in both the CERES Avana dataset (PMID:29083409) and the 10 lines included in Bertomeu et al. (PMID:29038160). The custom negative set included genes essential in zero cell lines from one of the two datasets and in <=10% of the other dataset.
Cells: CAL-27 (Tongue Cancer Cell Line)
Setup: Timecourse, 21 Days
Phenotype: cell proliferation
Library: Avana (CRISPRn, knockout, Cas9)
Format: Pool, negative selection
Genes scored: 17670
Analysis: CERES
Hit criterion: Score.2 (FDR) < 0.05
Study: Meyers RM (2017), PMID 29083409

Hits (1989):
MASTL, ATP6V1B2, PSMB3, CDC123, SARS1, RAN, POLR2L, SS18L2, YARS1, EEF2, WDR82, TBC1D3C, YRDC, SNRPD1, SOD1, PDRG1, BUB3, MYC, KPNB1, MAK16, INTS11, LSM2, RPS20, POP5, POLR3A,
RPL37, PLK1, VPS25, RACK1, POLR2B, TXNL4A, YARS2, NIP7, ESPL1, PSMA6, NARS1, GINS2, ANKLE2, PRPF19, PSMD6, DTYMK, CCT4, CCT3, RUVBL1, SNRPB, SNRNP35, DBR1, NCAPD3, PSMD7, RPS29,
TUBB, SNRNP200, EIF2S1, TRNT1, DDB1, TIMM10, CHEK1, TAMM41, SF3A1, MMS22L, RPL8, CTCF, PSMA1, LRR1, RPL4, UTP4, GUK1, CDCA8, SEC13, POLR3H, DYNLRB1, FARSB, PSMB4, CIAO3, HAUS1,
ZPR1, BUD31, U2AF2, RSL24D1, ANAPC11, POLR2E, DHX37, UBE2N, NCAPG, CDK7, CHAF1B, THOC7, POLR1C, HSPA9, NCBP2, LTO1, DUT, POLR3B, CDC45, COPS6, INTS9, CENPN, SBDS, UPF1, PSMA7,
VCP, SCAP, SF1, DTL, BIRC5, BRF2, WDR77, RBM22, ELP6, COPB2, PSMD14, CDC20, UBL5, TRMT112, CLNS1A, PSMB5, POLR2I, PSMD4, RRM2, NUF2, POLR3K, PDCD2, RRM1, SNRPF, RPL10A,
DHX15, SNRPA1, AARS1, AIRIM, ARCN1, PSMA5, QARS1, INTS3, GGPS1, WDR7, RPS6, ATP6V1F, RPL12, CDC27, PRPF8, TOP2A, RRP12, GEMIN5, SNRNP25, PRC1, RPS16, LSM3, PCBP2, PAFAH1B1, KIF11,
CSNK2B, ATP6V1G1, MED30, RPP21, HDAC3, SPC24, NUP43, DDX41, WEE1, FAU, SNAPC5, NOL10, PWP2, CRCP, DDX49, CDC16, CIAO1, DPAGT1, EIF3CL, NOP16, PPP2R1A, PSMA3, EMC3, SMU1, LONP1,
ETF1, PSMA2, SNAPC1, EARS2, SFPQ, COPS3, RFC2, SNRPE, RPL18, RPL27, PHF5A, GTF2B, SYS1, ATP6V0C, NEDD1, CHMP6, RPS11, RRS1, XAB2, DHX8, CPSF2, DDX55, POLE, PPWD1, TBC1D3H,
SRP54, URB1, ECD, ILF2, SAP30BP, LUC7L3, UTP15, CDK1, COPS5, RACGAP1, WDR18, GRB2, TSR1, PRMT1, AURKB, RPA1, PRIM1, TARS1, RNGTT, BUD23, CARS1, CENPW, RPL23, AFG2B, MTREX,
MAD2L2, VMA22, TRAPPC4, CENATAC, RUVBL2, COPB1, CDC5L, ALG11, NEDD8, DNAJC17, PRPF31, TUBGCP2, METTL14, ILF3, METTL16, PDCD11, PSMA4, DONSON, SUPV3L1, CHCHD4, MTPAP, THAP1, RBM8A, POLR1B, PCNA,
MVK, ORC6, HYOU1, UBTF, TRAPPC8, XPO1, DDX56, PELP1, CPSF4, GINS1, NOL9, EXOSC8, RPL7, MED8, NUDT21, HAUS5, ABCE1, SNW1, SMC2, DDX54, ATP1A1, CWC22, EIF3A, RPL5, CKAP5,
SF3B3, WDR75, EIF4A1, GMPPB, SASS6, NMD3, MRPL43, NELFB, SSRP1, EXOSC6, KANSL3, SF3B5, ATP6V0B, NACA, MTBP, RCC1, SNAPC2, SUPT6H, CDC23, TXN, RPS19, COPA, DNM2, INCENP, RAE1,
EIF5, GSPT1, KIF23, TRAPPC3, NFS1, NMT1, CRNKL1, DCTN5, PPP1R12A, U2AF1, SRSF2, SACM1L, NIFK, TRAIP, SRSF7, TRIAP1, SNU13, CTDP1, GTF2A2, YJU2, RPA2, POLR2G, SEC61A1, RPLP2, HEATR1,
TBCB, PTPN23, RPP14, ELP3, GPN1, BUB1B, PAK1IP1, NOP58, PELO, SAE1, CUL2, POLE2, RPS9, POLR2A, WDR5, NOP2, CCNA2, RAD21, TCP1, POLR2J, MCM7, RPL38, HNRNPH1, CDT1, PSMG4,
DPH3, PES1, ISY1, LYRM4, MARS2, MMS19, TUT1, GNL2, TOMM20, SMG1, COPS4, PMPCA, ALG2, TONSL, PLRG1, SRSF1, HNRNPK, COPG1, TRRAP, ALDOA, WBP11, MED11, SDE2, OIP5, ELP2,
POLR3F, POLR2D, RPL14, ERH, ELP1, CDIPT, DDX10, KARS1, XRCC6, ATP2A2, POLR1A, SRSF3, GTF2H4, MCM5, RBM25, PRPF38A, UBA3, NRF1, MCM2, PSMD3, CLTC, GINS4, PPP1R8, DDX47, POLD3,
CHMP2A, RABGGTA, MRPL21, PPP4C, ALG1, RPL19, TAF1C, PRELID1, GPN2, HARS1, PSMC3, UTP23, RPLP0, GTPBP4, NDC80, NOP56, PUF60, RAD51, PRPF6, FDXR, CFAP298, RFC3, RANGAP1, NUP85, RPL3,
TNPO3, SRP72, SMC3, MDN1, RAB6A, UBR4, TOMM22, TRAPPC1, TINF2, HMGCS1, RPL11, SCFD1, EPRS1, EIF3I, SF3A2, TEN1, RPL18A, NSMCE1, RPL32, PMF1, RSL1D1, RPL36, RBBP5, MED4, SPC25,
CENPK, RPL7A, GAPDH, KIF18A, FBL, PPA1, GRPEL1, DYNC1H1, TBCD, SRBD1, AFG2A, DHDDS, NPLOC4, RPL13, SRSF11, SNRNP27, EIF1AD, RPS27A, GTF2E1, PCBP1, ACTL6A, EXOSC7, ISCU, CHERP, RTCB,
IARS1, CDC7, ARL2, RPAIN, ELP5, ZNF492, PGS1, SPOUT1, WDR74, FOXD4, SYF2, HSPA14, WDR55, ACTR8, GINS3, SMARCB1, PFDN2, ARIH1, RBBP8, ADSL, CINP, SNRPD2, DHPS, PSMC5, IMP4,
MNAT1, TAF7, RNPC3, CMTR1, SART3, FNTB, NCBP1, RPS15A, VMP1, COPE, TFRC, RPS25, AP2S1, VARS1, TIMM13, USP7, SSU72, RPN1, TTI2, MRPS23, PRPF38B, CSE1L, PABPC1, TMA16, CPSF1,
RTTN, RPS8, PKMYT1, RPP40, UBE2I, PIK3C3, AFG3L2, DARS1, TOP3A, CIAO2B, DIS3, SF3B1, RPL24, ACTR6, PLK4, CCT2, EXOSC4, PKM, DAD1, PABPN1, BYSL, CSTF1, MRPS14, PPP2CA, RPAP1,
SF3B4, GPS1, SF3B2, DDX51, OSGEP, ELOB, EIF2B1, METAP1, NOP10, USP36, BMS1, LARS2, PSMD13, HINFP, INTS4, MED18, IARS2, WDR43, IK, PRPF3, SLC39A7, RPS24, DMAP1, CDC6, SNAP23,
GTF2E2, VMA12, ACTR2, SRRM1, RPL9, NUP133, ARMC7, RABGGTB, SARS2, SF3A3, NAA20, TPR, METTL3, NVL, ACTR10, CHAF1A, MRPL16, PHB1, GPN3, PSMB6, NXF1, NCAPH2, TTC27, RPS17, SBNO1,
KIN, POLR2C, URI1, MIS18A, FEN1, INTS5, DYNC1I2, UTP20, PAM16, UFD1, WDR3, ANAPC2, RPL17, RMP64, TSEN54, DCTN6, SLC25A26, FIP1L1, RPS23, MRPS25, PFN1, CNOT3, NUTF2, ZNHIT3, SRP19,
RRP15, NAA15, MRPL39, ZMAT2, RPS13, SNAPC3, WDR12, UBE2M, BRIX1, H3C15, NUP93, MFAP1, AHCTF1, INTS7, SLU7, MRPS21, XRN2, NHLRC2, SGO1, FMC1-LUC7L2, NCAPG2, CCAR1, CDAN1, TARDBP, TAF6,
TBL3, SNF8, PSMC2, EIF3E, TRAPPC11, MCL1, PNPT1, ALG14, PSMB2, SNRPC, KDM8, COPS8, EIF2B3, MRPL57, PPP1R2, TSEN2, NPAT, EXOSC2, DCPS, MED6, PSMC6, MCM6, NSF, SEH1L, FCF1,
TARS2, URM1, ATP6V1C1, ZBTB11, MRPL55, UTP3, CLP1, EXOSC5, CNOT1, MRPL10, CHTF8, INTS6, DDOST, EMC7, UPF2, CCNH, RPS18, RBBP4, IMP3, TIMELESS, ELL, RNMT, CDK9, SHQ1, HNRNPC,
KRI1, DDX24, RPE, TANGO6, MRPL33, GTF3A, PYROXD1, RPS5, POLR1E, CHMP5, NR2C2AP, QRSL1, TYMS, RAD9A, PHB2, HSPD1, ATP6V1A, ECT2, SRSF10, CHMP7, SRP14, HSPA5, LSM8, ZNHIT2, PRMT5,
MRPL20, NOC4L, ROMO1, CTPS1, RPL36AL, DDX23, NAA50, EIF4G1, PTCD3, SKIC8, WNK1, TOMM40, HAPSTR1, RPF2, RFT1, LETM1, NAE1, GFM1, PRELID3B, TMED7, VIRMA, NOC3L, NOB1, YEATS4, CEBPZ,
HNRNPM, TMEM258, NDUFAB1, POLR2K, MRPL14, MRTO4, NSMCE2, ZMAT5, UBA2, PFDN6, RBM14, CDC73, XPO5, MCM4, PLA2G10, MRPL45, RPL15, ANAPC4, DHX33, UBE2L3, TAF5, SYMPK, TPX2, POLD1, WDHD1,
EBNA1BP2, TXNL4B, ZNF207, ZCRB1, TICRR, PSMB7, ARF1, NUS1, RPL37A, CHD4, NCAPH, THG1L, SUPT16H, ATF4, WARS1, AHCY, PAF1, LSM11, DNAAF10, EIF3G, PREB, TUBG1, SOD2, SUGP1, MEPCE,
RIOK2, USPL1, PSMD1, RPL31, EMC1, OSTC, PTPMT1, MRPS16, PHAX, NRDE2, EFTUD2, PPAN, EIF3H, DENR, MARS1, PPP6C, CCT5, SLC7A6OS, EIF3D, ZNG1B, DOHH, FAM86B1, ESF1, ZNF830, HARS2,
POLR3E, PFDN1, IPO11, TIMM44, NSMCE3, GCN1, POC1A, CDC37, LSG1, AQR, SAP18, EIF6, POLA2, TPI1, RPS3A, SPCS3, KRR1, LSM6, ARFRP1, TSPYL5, AP2M1, ARPC4, SSBP1, TLN1, FARS2,
SIN3A, FARSA, DR1, NKAPD1, SDAD1, GET1, TOPBP1, VPS13D, MRGBP, MRPL27, ESS2, DDX42, CIAPIN1, HAUS6, DDX21, PGD, ARF4, RPS12, RPP30, CRKL, PMPCB, BCLAF1, PCID2, MBTPS1, SNRNP70,
MOCS3, CCT8, SUPT5H, SNRPG, ATP6V1D, ORC1, MRPS11, SKP1, CTU2, RPA3, YKT6, GNB1L, OTOP1, TRMT5, TOE1, PPP2R3C, AASDHPPT, CRLS1, RAD17, ATP5F1D, TUBGCP5, TRAPPC5, SETD1A, CFAP20, COPZ1,
TIMM17A, EIF4A3, ATP6V1H, NOTCH2NLA, VHL, SRFBP1, CCND1, RRP7A, COASY, TWNK, CAPZB, DNAJA3, MPHOSPH10, SMC6, POLR1H, TUBGCP4, SSBP3, CWF19L2, PSMD11, TBCA, NELFA, MRPS27, USP8, UFM1, MED22,
MED17, RBM48, PPP1R10, MRPL28, PPP1R7, GET3, LSM7, PYM1, GFER, ZC3H8, CDC40, RBM39, YJU2B, SPCS2, SDHAF2, DDX59, SNRPD3, SNUPN, PWP1, IPO13, PSMG1, CXXC1, LARS1, EP400, MAD2L1,
FDPS, EIF2B2, POLR3D, CCDC86, CPSF3, MRPS12, UTP18, CEP43, MAU2, BRD4, GEMIN6, RPS3, VPS51, BUD13, COG3, ATR, RBM28, FLII, MAGOH, SENP6, RPL23A, HAUS3, PSMG2, MRPL3, EFL1,
AQP7, VPS33A, AURKA, RARS1, MRE11, PTPN11, NUCLEOLIN, HGS, VPS28, NUP88, DSN1, MRPS6, NHP2, KLC2, BOP1, RBM19, NSUN4, GOSR2, SMG6, SRP68, RFC5, VPS37A, GNL3, ATRIP, MRPL12,
SMG5, TFAM, RPL35, BRF1, SCD, RPN2, EIF4E, PDAP1, UBA5, HIRA, MRPL34, TXNRD1, EIF3B, NUP107, VPS18, EXOSC1, RPTOR, RRP1, XRN1, PI4KA, RAB18, PPA2, POTEG, SPDL1, PPIE,
GGTLC2, SNIP1, MRPS5, GARS1, GRWD1, CCNK, MVD, MTOR, MRPL13, THOC1, HNRNPL, EEF1A1, PARS2, RPP38, SMN2, DAP3, MAT2A, ORC3, RARS2, RIOK1, RPL27A, WTAP, RNF4, CENPH, MYBBP1A,
HNRNPU, ACLY, PRPF4, BANP, DNAJC11, HSPE1, USP5, RIC1, VRK1, FBXO5, UBAP1, VARS2, STX18, ACIN1, CENPE, NDOR1, SKA3, STARD7, H2BC11, RPS14, RPS15, SRCAP, MTG2, AK6, ACTR1A,
PSMC1, ANKRD20A2P, RPS28, NOL12, NLE1, ACTB, TAF1B, RBM17, PRORP, AGAP6, ZBTB35, GEMIN7, ICE2, RPLP1, CENPA, NXT1, NUP205, NUP214, SRPRA, KTI12, TTF2, DDX18, PHF12, RAD51D, EXOSC10,
MCMBP, CTR9, U2SURP, WDR33, FTSJ3, DHFR, CCDC174, RRN3, MRPL38, MRPL15, MRPS35, SDHB, NSA2, RPL26, SMC4, GBF1, FNTA, GATB, PTPA, NUBP1, MIS18BP1, KCMF1, TTC4, PAXBP1, SNRNP40,
C1D, EIF1, SUPT4H1, MRPL23, STX5, NAT10, ZNF236, RPL7L1, GTF2H1, SART1, BRCA1, POLG, PAICS, PRDM10, SNRPB2, WDR70, RPL28, TOP1, ANKRD49, TBC1D3B, NCAPD2, TICAM2, GMPS, MRPL9, SLBP,
INTS1, IMPDH2, TMSB10, SNAPC4, HMGCR, ST20-MTHFS, ATP6V1E1, STRAP, ATP5F1B, UTP11, ING3, BORA, TPRKB, SLC35B1, INS, RPS19BP1, TP63, ZNF407, ZW10, PRPF40A, RNF8, RTF1, SON, TEDC1, HYPK,
BCL2L1, TPT1, MRPS10, GTF3C1, HSCB, MRPS22, NOP9, PRKRIP1, POP7, RNF168, CACTIN, NFYC, CEPT1, TBL1XR1, SDHC, TSG101, CMPK1, IPO9, RAC1, GTF3C6, ATL2, NAPG, EXOSC3, RNF40, MRPL36,
THOC3, MRPS26, ENO1, GALP, NAA25, NUP160, HAUS4, DNLZ, UQCRH, RPIA, CDCA5, SEC61G, ZC3H18, NOP14, RUMY2, TUBE1, NRBP1, RPAP2, TAF2, SUMO2, HJURP, EEF1G, HAUS8, SDHD, RBMXL1,
MYH9, PSMB1, XRCC5, COG2, DICER1, TUBA1C, PSMC4, METAP2, ATP5F1A, CFL1, VPS45, DCLRE1B, SDHA, EIF5A, AARS2, VEZT, ILK, CENPC, TIMM29, THOC5, CHCHD1, DPH6, CENPT, CNOT9, TBCC,
RBBP6, RMI1, NUBP2, TFB2M, OST4, CTNNBL1, SREBF1, XRCC3, POP1, DOLK, TTK, KAT8, MRPL4, NUP62, TIMM9, SMG7, ANAPC13, TAF1A, CUL1, MFN2, LTV1, ATP5F1C, GDI2, TUBD1, EPC2,
PPIL4, TTI1, ARHGEF7, FNBP4, UGP2, MRPL53, CHMP4B, ALG8, RELA, GAK, MRPL2, DDX11, EIF4B, POLR3C, SLC35B2, H2AX, NCKAP1, RPF1, EIF2B5, NOL6, MARCHF5, COX17, MIS12, HSD17B12, URB2,
MED24, GFPT1, GPHRA, BRAP, GANAB, PPIL2, CSTF3, LSM10, GAR1, EXOSC9, MRPS24, PGAM1, UBE2T, MCM3AP, TEFM, DDX6, TUBGCP3, PDE4DIP, PSMG3, MTRNR2L1, MED7, UBE2C, TKT, POLRMT, SNRPA,
NUDC, SAMM50, DCTN3, WBP1, KANSL1, EIF4G2, SRRT, ALG1L1P, ADAT2, ZWINT, ZNG1E, CTU1, UTP25, POLR2F, ERCC2, ABCF1, KDSR, PPIH, MYO1H, ZNF676, RFC4, GEMIN4, BRD2, COPS2, C19orf53,
XRCC2, RPS2, CYCS, NAF1, GSDMA, RPAP3, GOLGA8K, RAB5C, OR11H1, CAND1, DCTN4, UFL1, PSAT1, EIF2AK4, DDX28, PPAT, SFSWAP, RPL6, ANAPC5, CNIH4, FCHO2, BARD1, CCNC, TTC1, GJA3,
NARS2, EIF3M, IPO7, SRF, PDCD5, TAF8, PITRM1, MRPL37, ATIC, ERAL1, ANAPC1, MED1, SRP9, CDK2, RBAK-RBAKDN, KRTAP4-2, WAC, ITGB7, POLR2H, AAMP, CEP192, MED9, CWC25, LENG8, RER1,
PTBP1, DHX16, FDX2, RTF2, COA7, EWSR1, ZNHIT6, SOCS3, PSMD12, IFITM2, ATP5MF, CEP131, TRIP13, PPP1CB, ARPC3, PIK3R4, KMT2D, HSPA13, NCOA4, MCM3, ANAPC15, NUP155, SET, CCDC137, ANAPC10,
YEATS2, ZNF559, DOLPP1, INTS12, POLR1F, STN1, SMARCE1, GTF2F2, SMNDC1, MRPS9, ZNF574, RPRD1B, INTS14, MRPL49, CDK11A, RGPD6, TGFBRAP1, GTF2H2C, LRPPRC, MRPS28, MRPL24, NFYB, GTF2H3, RPUSD4, CEP135,
ALG9, TACC3, MRPL17, YY1, ZNF253, NOL11, PNKP, NELFE, MED26, CHMP3, RTRAF, ARRB1, CRIPTO, TBCE, GLMN, RAD51C, CASC3, PSME1, PSMD8, PFDN4, TADA3, BNIP1, SKP2, SGF29, C19orf25,
PPP1R11, C9orf78, MIPEP, ELAC2, IER3IP1, ISCA2, FAM32A, LSM12, EEF1B2, ZNG1C, COX5A, ACACA, XYLT2, PPP1R15B, KAT5, LCE1C, TMEM167A, INTS10, MRPL35, NPM1, VPS72, CNN2, CYB5B, SPDYE1, NOP53,
TNNT2, JAZF1, CTC1, GRHL2, GTF3C5, PTCD1, LIMS1, BRCA2, GOLGA6L10, KRABD5, TFIP11, LSM5, ACTR3, ZNF468, KDM2A, LRRC37A3, TSEN34, COX7C, TSFM, WDR46, POLD2, PCF11, SPRTN, DDX5, EFR3A,
UBE2D3, PPY, EEF2KMT, YJEFN3, MRPL18, EAF1, NOC2L, FAM25G, DNM1L, TIMM22, RBM18, EXOC7, SLC9B1, SURF6, YTHDC1, MRPL54, UQCRC1, PGM3, EIF2B4, ERBB3, PTDSS1, CHTOP, H2BC4, COX6C, ELOF1,
HMGN2, ATP5ME, SEM1, ELOC, PRPF18, RCL1, MRPS31, DTX2, DDA1, OR4F4, CLSPN, COX15, COG4, MED20, TELO2, TAF10, NDC1, GABPB1, RBSN, RPS27, ISG20L2, OR7A17, ASH2L, DCTN1, LSM4,
POU5F1B, MRPS7, CDK6, NSRP1, DPM2, CFLAR, HLA-C, SSR2, COG7, RPL17-C18orf32, STT3A, HEMK2, INTS8, NUP58, ORC5, RTKN, ALYREF, GNPNAT1, MRPL44, TM2D2, DCTN2, SF3B6, USE1, NDUFS5, RANBP2,
SEC63, PNN, INTS2, SLC25A28, PRKRA, NPEPPS, DDX20, DDX27, NFRKB, ADAT3, SEC62, CAP1, DNAJC8, REV3L, TERF2, SEPSECS, NAPA, PSMD2, PXN, ZBTB17, OLFML3, CCNB1, TIMM23, RRP9, AATF,
MRPL41, RPS21, KHSRP, MRPL51, CSNK1A1, PPIL1, FASN, ATP5F1E, MRPL19, ASNS, UQCRB, SLC20A1, MRPL47, DPM3, PDCD6, MRPS18C, MED21, UQCRC2, TAF1D, PFAS, NBPF3, SPDYE2, CCP110, LIN52, USP39,
RPL41, ODR4, PRRC2A, WWTR1, RAD1, TEX10, GTF3C2, MZT1, SETD2, RPL34, EXT2, BANF1, RGP1, EPN3, MOGS, USP37, TP53RK, MPI, BUB1, DDN, SLC10A7, EMC2, PMM2, KANSL2, NBAS,
MED10, INTS13, AGAP5, SPTSSA, MCRS1, CFDP1, BRK1, FANCF, NELFCD, COG8, GMNN, H2BC14, TUBA1A, ERCC3, ATP13A1, EXT1, MCM10, NOLC1, MRPL50, AMD1, ECT2L, H2BC6, EXOC1, ASB4, DCAF6,
POLR1G, SEMA3F, MRPS2, ARGLU1, MRPS18B, KIF14, PFDN5, OXSM, POLG2, STAT5A, PCM1, PDPK1, MRPL30, EMC4, H2BC15, VPS37C, WDR73, WASL, RNPS1, NOPCHAP1, HMGB1, PC, C1QTNF4, ICE1, KBTBD4,
PCYT1A, WDR25, TSC22D2, ZFP69B, DDX19A, NUP98, MLST8, DPY19L2, ATP5MG, POP4, SSB, RAD50, CPNE7, TUBA3D, SMARCA5, H3C11, USP10, H3C13, BCAS2, VPS54, CEP55, VPS52, CDK12, EXOC4, EPC1,
OR4K13, YPEL5, DHX9, PALB2, OR4C46, CAMLG, SARNP, CYC1, PPP1CA, CEP44, TP53BP1, REXO2, AKIRIN2, PTMA, ATAD3B, DIMT1, C1QBP, PPARGC1B, TUBA1B, FAAP24, HNRNPA1L2, TERF1, SMUG1, ZNF317, MRPL46,
ABHD11, BCAR1, CENPP, LCMT1, TIPARP, PSTK, NAA40, TGS1, NUP153, EXOC5, SERINC4, THAP12, JMJD6, SAMD4B, SGPP1, CTDNEP1, ZSCAN20, CMKLR1, ADAR, USF2, PKN2, KNL1, CACNB3, PMVK, ZCCHC9,
KRTAP5-9, FBXO11, WDR1, MED19, RTEL1, ARHGAP23, GTPBP10, FIS1, DPM1, TUSC3, LRRC37B, PRKCSH, STRIP1, KATNB1, BTF3, MYBL2, ZPBP2, NPIPB5, MATR3, TRMT61A, EXOC3, H3-3A, RPSA, NOM1, SRD5A3,
CYFIP1, TIPIN, CDC42, TUBGCP6, DNTTIP2, SPATA31A6, CHORDC1, TEDC2, CPSF6, WDR83OS, KRT10, JHY, EIPR1, SKA1, SUGT1, INTS15, YBX1, CNTNAP1, RNF31, KRTAP5-7, ARGFX, GTF3C4, TENT4B, TMEM127, RIPK3,
SEC61B, COG6, MCPH1, ELP4, ARID3A, DDX46, NAGLU, CCT7, ATP6V0E1, PDCD6IP, PPP1R14B, MRPL40, MPC2, VPS41, LIAS, WHAMM, OTX1, SLC7A8, LEMD2, H2BC13, B3GNT3, NUP35, TEAD1, RCC1L, COA6,
ANKRD17, THOC6, LIN54, MMAB, STIL, RAB1B, HCRTR1, DNMT1, CEP97, TMT1A, MANF, SCNM1, LIG3, RFFL, CHUK, DRAP1, ARMC6, CTSF, MRPL48, HAX1, GABPA, SCAF4, CEP68, HNRNPF, EMC6,
CHP1, BHMT2, CDC42SE1, RINT1, SLC71A1, SYT15, ZNHIT1, CEP85, RNH1, MTG1, RBM42, SPTLC1, GPRIN3, DNAJC2, DDX1, H2AC20, NOL7, RPL30, H2AC18, REV1, BTBD9, CCDC59, BOD1L1, PPAN-P2RY11, RBM33,
EIF3J, DNAJC9, NOS1AP, PGPEP1, EEFSEC, RBM4, SLC25A3, ATG2A, OR5K2, CHD8, SCAF1, MTMR3, NSMCE4A, ACHE, CKAP2L, PPRC1, TMX2, RPUSD3, LTB4R2, AGAP2, FXN, UBA6, RSRC2, REC8, LINC03124,
HOXA13, NIBAN2, SLC35G6, WBP1L, NAA35, ERVW-1, LCE3C, CYB5R4, CENPL, TRMT6, TUFM, PACS1, ANKRD36, GPR17, SLC2A1, CPAP, NGDN, ATP5PB, NUDT4, NUP54, E4F1, MRPS18A, FANCA, SPRING1, ANG,
PAN2, ACOT12, EDC4, ZNF217, TM9SF2, FGFR1OP2, SEPHS2, GOLGA2, HSPE1-MOB4, YAE1, MSTO1, UNC50, BORCS8, CCT6A
